Osimertinib (mesylate)_J82
Homo sapiens, Harmonizome dataset Tahoe Therapeutics Tahoe 100M Perturbation Atlas

Osimertinib (mesylate) perturbation in J82 cell line (Tahoe Therapeutics)

Set type: drug perturbation
Association: gene-drug perturbation associations by differential expression of gene following drug perturbation
Measurement: gene expression by RNA-seq

Increased expression (100):
FTH1 SERPINE1 HSP90B1 PLOD2 HSPA5 MYH9 ATP13A3 ZNF841 TRIO ELL2 NAMPT CANX ADM BHLHE40 NUP58 NPM1 GOLGA4 CALR HSP90AB1 UBA6 SPTBN1 SMAD3 SPAG9 HNRNPU PCBP2
PPP1R15A TOP2A SEC61A1 TMF1 SRRM2 ARGLU1 FLNB SUCO UAP1 SF3B2 TLN1 IGFBP3 CKAP5 AFAP1 ARRDC3 HNRNPR CXCL8 JUN PLK2 ANO6 BASP1 SF3B1 SET ANKRD33B EEF2
CRIM1 B2M ARF4 RAD23B GOLGA2 HNRNPUL2 GNAI3 TPR UACA PJA2 MKI67 FLNA ITGB1 DPM1 SRRM1 FAR1 TSC22D2 SFTPA2 HIVEP2 ABL1 COL5A1 KDM3A TPM3 ANXA1 SSR1
PICALM ETS1 HNRNPDL GLS2 HMGB2 HNRNPH1 TNFAIP3 USP9X HELZ RNMT TOP2B KMT2E OLR1 RBM39 EPRS1 KIF5B DDIT4 RBPJ CHD1 CCNL1 TNIP1 CDC73 ZEB2 RLF PPFIA1

Decreased expression (100):
GAPDH, NALF1, FN1, HLA-B, ABI3BP, FTL, MT2A, ACTG1, POTEF, PHACTR1, NDRG1, DLG1, VIM, EXT1, DEK, TMSB10, GLIS3, SCD, RPS6, RAB7A, MARCKS, ASPH, F3, HLA-A, TPT1,
PCLO, CTSD, ZBTB20, YWHAB, SLIT2, ABL2, ERBIN, CCBE1, FHIT, LPP, PABPC1, SEMA5A, PKM, GNB1, EIF4G3, TUBA1B, DIAPH3, ASAP1, ZNF804A, ADAMTS6, MT1X, PFN1, TUBB, FOXP1, DPYD,
RAD51B, TENM3, HSP90AA1, RHOBTB3, KPNB1, RBMS3, PTPRG, S100A10, HMGB1, RPL35A, MAP4, MAP1B, CUX1, RASAL2, CAVIN1, FAF1, GNAS, PPDPF, EXOC4, SMYD3, WNT5B, NSMCE2, IGFBP5, KRT7, MMP12,
PLSCR1, BPTF, OSMR, CALM1, CCND1, RPS24, INTS6, SIPA1L3, DCBLD2, PCCA, TFPI, PARP14, TPM4, KLF12, RPLP1, UBE2E2, RPS13, IMMP2L, CCDC80, HDAC9, HMGA1, S100A6, CDK6, RPL27A, MTHFD1L
